Set: CPC016 ASC 24H-trichostatin a-10.0
Species: Homo sapiens
Database: Enrichr library LINCS L1000 Chem Pert
Set type: genes differentially expressed after treatment with a drug or compound
Resource: https://clue.io/

Up-regulated or higher (153):
DKK3, HCG4B, ARL4C, CCR1, ADARB1, ABHD2, STUM, TAF4, CDC25A, GK, DPY19L2P2, CCR9, GOLGA1, AOX1, COPS8, KIF18B, EN1, LPAR2, MTERF3, ALMS1, C9ORF38, CDC14B, EDA, NXT1, COPS7B,
AGPAT1, CRYGA, MELK, GGNBP2, ABCD1, DCAF11, TLL2, NUP62, ANGPTL2, SLC35F6, ARID5B, CINP, ARHGAP33, INPP1, CARMIL1, C1QB, HSPH1, ATXN10, GTF2E2, APMAP, DDO, DAG1, APOOL, FKBP3, SPAG7,
KRIT1, RETREG2, DTL, CIB2, TLR5, FCGR2C, ARHGAP35, NAXD, NUP188, CTAG2, CHCHD7, KNOP1, PTK2B, BABAM2, LARP1, GSC2, IQGAP1, CALM1, KCNK10, ADD3, GRIN1, AQP1, HADHA, WWC2, ZNF287,
TOR1A, PHKB, CPNE3, ATP5F1D, TCP10L3, PPP1R3D, AKT1, CNOT4, ADIPOR1, PLXND1, CASKIN2, EPS8L1, APBB2, NSUN6, ACAT2, HMGXB4, C6orf120, RAP2A, GHR, PNP, NPPB, MAP3K4, MIF, COPZ2, ARID1A,
IGHM, FLAD1, TMEM230, CDK10, ATP6V0A2, FBXO24, HAVCR1, DNAJC15, NUDCD3, ARHGDIA, DRG1, ABCA5, DHRS12, ENPP1, DPT, ANXA11, CCT6A, DCUN1D4, CMPK1, FBL, CACNA1D, NFKB2, PMVK, COL1A1, C1QA,
HLA-DRA, FCN1, ZNF862, CCND2, GRK6, GAR1, ASS1, BAP1, IL6ST, DHRS7, EPOR, ECEL1, GLIPR1, PROS1, ALOX15B, AKAP9, ZNF586, ANXA9, BZW1, FMO2, GNAS, PPM1B, CDK1, HNRNPL, ARG2,
DNPH1, ATXN2L, ITGA8

Down-regulated or lower (203):
AASDHPPT, ABCA2, ABCE1, ACVR1, ADAMTS8, ADAR, ADCY2, ADSL, AFF1, AGAP2, AGER, AGXT, AKIRIN2-AS1, AKT3, ALG12, ALMS1, ALOX5AP, ALX3, ANK2, ANKRD2, ANP32A, AP2B1, APC2, APOBEC3G, APOC4,
ARL2BP, ARL3, ASAP3, ASB9, ASGR2, ASMT, ATMIN, ATP13A1, ATP2A3, ATP6V0E1, ATP6V1A, ATP6V1E1, ATP8B2, ATP9A, ATXN2, ATXN3, AURKA, BABAM2, BAD, BAZ2A, BBS10, BCR, BCS1L, BFAR, BHLHE40,
BICD2, BLCAP, BLK, BMP3, BOP1, BRCA2, C2, C2CD2, CA4, CACYBP, CAD, CALY, CAPNS1, CAPRIN1, CCDC81, CD24, CD247, CD40, CD52, CD7, CD81, CDC14A, CDC14B, CDK6, CEACAM5,
CHRNG, CLINT1, CLN3, CLTB, COX7C, CPA2, CPNE6, CREB1, CROCCP3, CTSE, CXXC1, CYP1A1, DCK, DDX43, DENR, DGCR6L, DIAPH1, DICER1, DLEC1, DMAC2L, DNAJC6, DOK2, DSP, DUSP4, DYNC2LI1,
EIF5B, ELK4, ELP1, ENOX2, EPRS1, EPS8L3, ERG28, FAM53B, FASTKD1, FOXG1, FOXM1, FRMPD4, GABRR2, GDI2, GFAP, GJB5, GLRX5, GNAT1, HAX1, HBS1L, HDAC6, HGF, HINT1, HOXA6, HPCAL4,
HSD17B11, HTR3A, ICAM3, IER3IP1, IFNA14, IFNGR1, IGFBP1, IL1A, IL22RA1, IQGAP1, JMJD6, JPT2, KDM4A, KLK3, LGI1, LOC100287387, LYRM1, MAPK9, MAPKAPK2, MEP1A, MFSD1, MINAR1, MNAT1, MSH6, MVB12B,
MYL9, MYO1F, NAV2, NCKAP1, NPRL2, NRCAM, NRF1, NRIP1, NRSN2, NRTN, NSUN3, NTRK2, NUCB2, NUP133, NUS1P3, OGT, OR1A2, OXSM, PAK4, PDZK1, PMM2, POLD4, PPAN, PPP1CA, PREPL,
PRKAR1B, PSTPIP1, PTGDR, PTMA, RECK, REG1CP, RFX5, RITA1, SIGLEC8, SPICE1, STAT5B, SYNRG, TAPBPL, TBC1D16, TBL1Y, TCF12, TIMM17B, TMCO1, TMEM258, TOP2A, TUBB6, UQCRC2, USP14, VENTXP1, WSB1,
XIST, ZNF132, ZWILCH
